# Pemigatinib_NCI-H2122

Organism: Homo sapiens
Source: Harmonizome dataset Tahoe Therapeutics Tahoe 100M Perturbation Atlas
Set type: drug perturbation
Association: gene-drug perturbation associations by differential expression of gene following drug perturbation
Measurement: gene expression by RNA-seq

Pemigatinib perturbation in NCI-H2122 cell line (Tahoe Therapeutics)

Increased expression (100):
NFAT5, KRT17, CMIP, MYOF, PABPC1, CHD9, CEACAM6, MACC1, TXNRD1, DSPP, MYO1E, FTO, AKAP13, ANXA1, ELF3, UBC, PIEZO1, CTNNA1, TMEM87A, MAP7, ADM, CXXC1, GALNT2, VEZT, ZNRF1,
HOMER2, RSPRY1, S100A6, EFNA5, SREK1IP1, FOXQ1, HSP90AB1, ANKRD11, CEACAM5, SLC7A11, STK17A, SORBS2, RNF103-CHMP3, S100A9, CBFA2T2, STC1, MT2A, AKR1C1, HNRNPA2B1, RABGEF1, S100A11, F3, GSE1, IGFBP3, UBA6,
FTL, PLEKHA1, HERC4, MXD1, CYTH1, RFFL, SLMAP, IRS2, IER3, GLCCI1, CD44, CD46, BZW1, CPE, PCBP3, CDCP1, PERP, RACK1, ELL2, EIF4A3, TXNIP, TOP1, KLF3, ARFGEF2, PDE4D,
CD58, CPEB4, PLCG2, INPP4A, RPL28, ZFAND6, PKM, SMURF2, STK24, CSNK2A2, ASPH, ATAD1, LAMB3, VPS35, AP1G1, DHX15, RBMS1, TLK1, YWHAZ, PHACTR2, WDR59, SRGN, NCEH1, CALM1, VPS13A

Decreased expression (100):
IFIT2, HSPA5, IFIT3, EGFR, ATOSA, NEK7, MAP4K4, IGF1R, JMJD1C, IFIH1, ERBIN, KYNU, VIM, MAGI2, HMGA2, BACE2, FN1, OSMR, SEMA3C, MUC16, SPAG9, ZC3HAV1, RPS6, PRKCA, ITGA2,
OSBPL10, ACTG1, RPL37, MED13L, RPS8, GRB10, KMT2C, PLCB1, SLC5A3, MBNL1, SND1, LGALS3, RPS20, NPC1, RAB8B, ISG15, STRN3, KDM5B, EXOC6B, NBEAL1, PTEN, ANTXR2, IMMP2L, AFAP1, PELI1,
MACF1, IGF2, ZNF292, RPL11, NAMPT, RNF145, SFTPA2, CD55, FRYL, NAP1L1, NALF1, CSNK1A1, NF1, SAMD4A, CALU, LIMCH1, LRBA, GBE1, HNRNPC, GSK3B, WSB1, TTC17, CDKAL1, GPC6, DLG1,
AGAP1, UBE2H, RPS11, RPL9, ABHD17C, MED13, NEDD4L, CD109, OSBPL8, PBRM1, RPL31, SRPK2, EZR, PTMA, ATRX, RPS19, RTN4, CATSPERB, PICALM, RICTOR, GOLGA4, RIGI, JUP, GNAS, RAI14
